Organism: Homo sapiens
Source: Harmonizome dataset GEO Signatures of Differentially Expressed Genes for Gene Perturbations
Set type: gene perturbation
Association: gene-gene associations by differential expression of gene A following perturbation of gene B
Measurement: gene expression by microarray

Increased expression (222):
VPS54, UGT2B15, YRDC, ZFYVE9, E2F8, ALOX12P2, MAP3K1, MMD, DEPDC1, SOX18, SGK1, NXT2, PLEKHA1, MON1A, CDC25A, TAF5, LOC494150, DLX2, ALOXE3, TTC9C, SGK3, C1QTNF4, ITGAX, SLK, ZNF76,
SLC16A9, GRIK4, FNIP2, ANKS3, LOC101929765, GFPT1, PTENP1, ANKRD52, SLC30A4, CEMIP2, LOC100507165, ATG9B, CARMIL2, ALMS1-IT1, AKR1B10, LOC100132356, NOX1, ALS2CL, HMOX1, PPP2R1B, PPIF, HLA-DRB4, AGRP, NPFF, LOC100288656,
NCKAP1, CTDSPL2, L3MBTL4, CLDN18, TTLL13, RUNDC3B, LCK, ADAMTS15, WDR59, TENT5C, POLR1B, IFNA10, JAZF1, MAPK3, AQP11, RBPMS2, UBE3C, HOMER1, SLC16A6, FAM217B, UPK1A, HLA-A, GBA2, HCG11, TTLL6,
UBXN2A, LONRF2, LOX, TRMT6, ZNF625, PMCH, PNRC2, ZNF283, ITIH5, TRBV27, PUDP, SLC24A4, ZNF750, NCEH1, FIGN, DDAH1, ETNK2, DICER1, CAPZA3, DHRS13, PTPRG-AS1, LINC01215, DNMT3B, PACRG, NEK7,
SLC5A1, IPO8, SBSN, TMEM198B, TMEM63C, HOXA13, PDCD4, ZNF488, CD38, TRMT10C, LINC00920, FOLR1, TYRP1, TPRG1L, GAFA1, RNF14, LOC643711, CTSV, LOC284379, FOXD1, TAF5L, PGM2, HS3ST1, RNPS1, TET1,
SENP2, THTPA, ADAMTS5, KPNB1, MAP2K4, LOC102546226, ZSCAN10, TMEM150C, TIAM1, MTMR12, GLP1R, CCDC112, SLC16A5, DLX1, GPAT3, ELP5, STRADB, ROR1, CCL22, THNSL1, GXYLT1, CCNJ, ZNF646, KRT2, MT2A,
AAK1, CDK17, SKP2, CASTOR3P, NECAB1, LOC101929505, NRARP, TMED6, ZNF708, GRAPL, KRTDAP, DYNLT1, TMEM8B, UPB1, PLEKHH1, PZP, BTNL9, FOXR2, SFXN2, AGAP4, CASC17, MINPP1, HYOU1, LYN, KBTBD8,
ZNF257, LY86, LOC440173, SLC39A9, LIPA, MYOF, SFXN1, SLC7A11, RPS6KA3, ODAM, LOC400655, CAMP, PRRX2, SMIM5, LOC100506718, SLC30A7, FOXC1, RPS2P45, CFL2, MKNK2, PRSS23, CHST2, GPR137C, LINC00667, WFDC13,
ERICH4, FOXC2, PPP1R1A, NOTUM, LYPD3, EMB, LOC101929529, RAB11FIP2, SLITRK3, MESP1, COPZ1, GPN2, LOC100506558, XRN1, ZNF680, GDAP1L1, S100A7, NTRK3, FCN1, TFPI2, E2F7, TLR9

Decreased expression (246):
ADAMTS1, GATC, SLC2A12, ZNF818P, LOXHD1, PLAC8, MGC70870, SLC5A3, CHRM3-AS2, PROSER3, ARHGEF28, INF2, ITPR1-DT, RAD50, SSX3, ATXN2L, LOC154761, LENG8, CT83, TRMT2B, MUL1, TMEM125, WNK2, EEF1AKMT1, RNF212,
DVL1, UBL5, LOC101927204, EPAS1, NAA40, RGS20, FXYD4, STEAP3, LOC102606465, IFI6, GPX8, POLR3K, CORO2A, HEATR5A, OAS1, ODF4, TMTC2, CAPN12, EGLN2, PCDHGA1, RIGI, HS3ST5, IFIT1, GABARAPL2, IFNA1,
STOX1, MATCAP2, NPIPB3, TOB1-AS1, DNAJC19, ZNF582-DT, SCNN1B, B4GALNT4, LOC255654, PACRG-AS1, CLIC1, COLEC11, EEIG2, IFI27, NTRK2, SH3GLB2, NFAT5, ACADM, SOX9, C1QA, CCDC68, KRT13, LOC100190986, ADCYAP1R1, LOC101928718,
IGFBP5, USP18, IRF9, VPS13C, LOC101927257, NBEA, CHRNA6, METTL23, EIF3F, CEBPZOS, TMPRSS15, RPH3A, LOC340357, CMPK2, FLJ16124, XYLB, CCDC91, SAMD9, CA7, KRT15, IGFBP4, OR2A4, LOC100288911, MELTF, RSPH9,
GJA1, LYSMD4, TREM1, RSAD1, LINC00592, LOC100288152, LINC00537, SUPT3H, JAK3, MRLN, EMP3, DUXAP10, WEE2-AS1, SCAF1, AZIN2, SLN, LINC00299, STXBP6, SNAI2, SOHLH1, ITGB6, VENTX, CLLU1, CST11, PCDHB14,
ZNF45, HERC5, KLK6, OASL, SHH, CFAP36, CD40LG, FAM163A, S100A4, CLEC3B, SRD5A3, BTBD19, MEX3A, IFIT3, UGT1A6, FLJ44896, PARP9, LOC101060553, SLC25A38, HSPBAP1, FAT4, LINC01126, LOC340107, LOC221814, FAM53B-AS1,
LOC101926975, LOC100287896, MBL1P, RDH12, PUM2, ATP6V0D2, API5, VEGFC, EIF2AK2, PDE4A, ADGRV1, UBE2L6, CPAMD8, ASCC1, DDX60, RALGAPA2, DBI, ACSF2, MALAT1, PSMB8-AS1, LITATS1, ASNSD1, OAS2, PRIMPOL, PARP12,
DCAF15, RFX5, TANGO6, MAP7D2, LOC100131564, NLRP4, L3MBTL3, AVP, SPINK13, NR1D2, WNT6, PTPN13, ARSI, MED18, KRT77, LOC100128079, MIRLET7D, IFT20, B3GAT1, BST2, LOC100128840, EN2, WNT1, EIF5A, KPNA6,
GAS7, MYCBP, SPAST, LOC100507073, SLC35B3, VASP, VPS9D1-AS1, TBCCD1, OPN3, INHBE, HBZ, FNDC9, ZNF662, ARFGEF3, SSR3, MX1, PPDPF, OR2B2, DPY19L3, TAAR3P, FAM124B, KERA, WASF1, SUMF2, ISG15,
PCDHB10, NMNAT1, LINC00242, EID2, TPTE, IFT52, SLX4IP, CHGB, LOC728868, DTX3L, FAM238B, LOC114224, DCHS1, LINC00319, LOC202025, RBM26, BRICD5, IFITM1, LOC728819, CHRNA2, GDPD1

Gene list: HIF-2alpha_DEPLETION_GDS2760_643_human_Hypoxic MCF-7 breast cancer cells
Study: GDS2760
Link: http://www.ncbi.nlm.nih.gov/geo/query/acc.cgi?acc=GDS2760
